NOL3
Homo sapiens, Harmonizome dataset CM4AI KOLF21J CRISPRi Gene Perturbation Atlas

nucleolar protein 3 (apoptosis repressor with CARD domain). This gene encodes an anti-apoptotic protein that has been shown to down-regulate the enzyme activities of caspase 2, caspase 8 and tumor protein p53. Multiple transcript variants encoding different isoforms have been found for this gene. [provided by RefSeq, Jun 2010] (NCBI Entrez Gene Database, 8996)

Set type: gene perturbation
Association: gene-gene perturbation associations by differential expression of gene A following perturbation of gene B
Measurement: gene expression by RNA-seq

Increased expression (209):
HDC, HCRTR1, PRELP, PCDHB6, TMEM151A, PNMA5, GRXCR2, QPCTL, SIRPB2, AFM, CELF3, MC4R, OR2A1, FAM3D, SLC22A11, FRG1, SLC5A1, GPR52, NPPC, ALOX15, RHOQ, IQCJ, UMOD, SH2D6, PRODH,
GMFG, SLC28A3, DLX4, SHE, STOML1, B3GNT9, PTGS1, VCX, TRPV5, FAM221B, AIFM3, KCNJ1, TLX2, SSTR5, C19orf67, MYCT1, GIMAP2, CA1, SLC39A4, LUZP4, C1orf87, COXFA4L3, CALHM5, SMIM38, NEMP1,
H1-6, STYXL2, SULT1B1, CES4A, AK5, MUSTN1, DUSP29, PEAK3, SPMAP1, SPMIP11, THSD8, AGA-DT, NOTCH2NLB, GNG5B, SPAAR, LHFPL7, GSG1L2, CYP2C8, ASB4, MYL10, RUNX3, GZMM, NHLRC4, NSF, TMEM236,
CBLN3, PEX12, NXPE2, ITK, SLC9A2, FAM186A, SPATA25, MAGIX, CSAG1, UGT2A1, ANKRD13A, LRRC72, OR10AG1, SAMD15, ATP2B3, CFAP99, LDHC, OR11G2, CERKL, ADORA3, S100Z, PCP2, RTBDN, SLC32A1, HPD,
MAMLD1, IRGM, CEBPA, OPRK1, ZNF534, HHIPL2, PTGDR, CALML5, PCDHGB5, PALMD, SPZ1, GAGE10, DNAJB13, PCDHGA6, KCNN2, ITGBL1, DLX3, GPR68, ORM2, LGALS14, MYADML2, TYR, KCNA5, MEPE, GBX2,
LRRC3, SMIM17, PPP1R14C, PLLP, FBXO47, GCNT3, ZNF843, PRPH, SPEF1, UVSSA, TPPP3, BTG4, MPP4, GPR78, SPDEF, RHOJ, CYGB, FXYD3, TSSK1B, VPREB3, SPINT4, SMCO1, CTSS, MYL5, SCN8A,
ABCA4, SLC22A7, HES2, NWD1, EPHB3, NR4A3, FGF4, POPDC2, GGN, PADI1, FOXG1, TMEM213, DNAH8, TGM3, GPR17, ENOX1, CHAD, CENPK, C22orf23, SERPING1, FMR1, THAP5, QRFPR, ADAMTSL2, ETNPPL,
CCDC163, ZNF419, ATAT1, RGPD4, SHROOM1, TRIO, FAM217A, TTLL4, PITPNB, SERPINH1, ERMAP, TDRD12, ZNF181, HADHB, SLC39A11, MYO5C, GSKIP, SESN1, TPST2, SAMD1, TNKS, ERMP1, ZDHHC22, TMEM245, FAM32A,
CLBA1, FAM8A1, ZBTB9, FANCC, LARGE1, DR1, CDH12, ACO1, NECTIN1

Decreased expression (124):
BCAS1, ZBTB22, MICALL2, MXI1, ZNF202, USF1, TRIL, TGFB2, MPZL3, ZNF324, NAPG, RAC3, DGKG, DLG4, EVI5L, NHLRC3, DECR2, ZNF658, ST6GALNAC6, UAP1L1, LRATD1, AOAH, SCN1B, GDF5, CEND1,
ADGRB1, LOC124902694, FLCN, IZUMO3, GOLGA6L7, OTOGL, CAMK1G, UNC93A, GRM1, SERF1A, TGFBR3L, C5orf58, KLHL31, LTC4S, FGF20, SPAG4, CNTNAP4, SPMIP2, GPR162, IL16, CFAP45, CD8B, GDPGP1, AMIGO1, PPP1R42,
ZMYND15, MUC16, ABHD1, SLC24A5, ADAP2, SEMG1, TRPM2, CSRNP1, KCTD11, RASA4, POTEJ, HOGA1, RELT, SAMM50, RMP64, PLCD3, TMOD2, ANO8, ACTR10, HFM1, FGFR2, OR52A1, UBLCP1, ACHE, PBLD,
PPP6C, ORC5, LITAF, TRAIP, LZTR1, POLR3A, SLC26A2, MIER3, MRPL47, TMEM238, GGNBP2, MAP1A, SUSD3, POLR1D, TAF2, REXO1, CD200R1L, LMOD1, ZNF605, TST, DORIP1, ZNF641, HSPA9, TSTD1, ASIC1,
LDLR, GOLGB1, NRM, BYSL, S100A6, KCNJ13, WFIKKN1, SLITRK5, TTC32, NYNRIN, CHTOP, SPDYE6, ZFHX2, MIMS1, JADE2, FAM50B, ERVMER34-1, FAM91A1, PSMA1, ZSWIM3, MDFIC, ZNF431, KLHL14, ESS2
